Gene list: Guanethidine
Species: Homo sapiens
Database: Enrichr library Proteomics Drug Atlas 2023
Set type: proteins whose abundance changes after treatment with a compound
Resource: https://www.nature.com/articles/s41587-022-01539-0

Up-regulated or higher (146):
ABLIM2, ABRACL, AGAP2, AGPAT2, ALG14, ANKRD46, ARSB, ASXL2, ATP9B, AZGP1, BACE2, BAHCC1, BCORL1, BLOC1S4, BOD1, CABLES1, CASZ1, CBR3, CCDC32, CDC45, CERCAM, CHRD, CIB1, CLUH, CNOT8,
COA7, CRY2, CRYBG2, CUX1, DAP, DENND3, DMD, DNAH1, DPYD, DST, ELF3, ENKD1, EPOP, ESYT2, ETV6, EYS, EZH1, FCHSD1, FGD6, FGFR1OP2, FHIT, FOXD2, FRMD8, FZD1, GIGYF1,
GPBP1L1, GPRC5B, GPRC5C, GRAMD4, HERC3, HLA-F, IER2, IFT43, INPP5J, IRF9, JPT1, KIAA0753, LRRC49, MAML1, MED22, MEST, MIEN1, MINDY4, MPDU1, MPHOSPH9, MPZL2, MTX2, MYL3, NAP1L1, NPM3,
OGDHL, OMA1, OTUD7A, OVCA2, PALB2, PCNX1, PCSK9, PDP2, PDZD11, PFKFB4, PIP, PLCB4, PMFBP1, PNKD, POLQ, PRKCH, PROS1, PRRG1, PRXL2C, PTGES, PWWP3A, RASSF2, RBP7, REV3L, RFLNB,
RIN3, RMI2, RPL31, RPUSD1, RTL8C, RWDD2A, SBSN, SCLY, SCNM1, SDHC, SERPING1, SIKE1, SLC16A10, SLC25A19, SLC6A6, SNCA, SOX4, SPATA20, SRD5A3, SSNA1, TBC1D31, TIMM10, TMEM102, TMEM132A, TMEM179B,
TMEM64, TNKS2, TRDMT1, TSPAN14, TTC27, UBE2B, UBTD1, UBXN2A, UHMK1, ULBP1, USP43, VPS37C, VWA5B2, WWC3, ZBED6, ZKSCAN8, ZNF35, ZNF428, ZNF581, ZNF618, ZNF777

Down-regulated or lower (146):
- ABHD18 (abhydrolase domain containing 18)
- ALKBH5 (alkB homolog 5, RNA demethylase)
- APEX2 (apurinic/apyrimidinic endodeoxyribonuclease 2)
- APOB (apolipoprotein B)
- APOE (apolipoprotein E)
- ASB7 (ankyrin repeat and SOCS box containing 7)
- ATG2A (autophagy related 2A)
- ATMIN (ATM interactor)
- C1QTNF3 (C1q and TNF related 3)
- CCDC15 (coiled-coil domain containing 15)
- CD81 (CD81 molecule)
- CEBPZOS (CEBPZ opposite strand)
- CEP104 (centrosomal protein 104)
- CERS4 (ceramide synthase 4)
- CHST3 (carbohydrate sulfotransferase 3)
- CIRSR (corepressor of RBPJ and splicing regulator)
- CLASP1 (cytoplasmic linker associated protein 1)
- CLCN5 (Cl-/H+ antiporter 5)
- CMC4 (C-X9-C motif containing 4)
- COL7A1 (collagen type VII alpha 1 chain)
- COX10 (cytochrome c oxidase assembly factor heme A:farnesyltransferase COX10)
- CSTF2 (cleavage stimulation factor subunit 2)
- DCBLD1 (discoidin, CUB and LCCL domain containing 1)
- DESI1 (desumoylating isopeptidase 1)
- DUSP5 (dual specificity phosphatase 5)
- DXO (decapping exoribonuclease)
- DYNC2LI1 (dynein cytoplasmic 2 light intermediate chain 1)
- EEPD1 (endonuclease/exonuclease/phosphatase family domain containing 1)
- EIF4EBP2 (eukaryotic translation initiation factor 4E binding protein 2)
- EPHA4 (EPH receptor A4)
- F2 (coagulation factor II, thrombin)
- F2RL1 (F2R like trypsin receptor 1)
- FAM86B2 (family with sequence similarity 86 member B2)
- FUNDC1 (FUN14 domain containing 1)
- FZR1 (fizzy and cell division cycle 20 related 1)
- GID8 (GID complex subunit 8 homolog)
- GSKIP (GSK3B interacting protein)
- GTF2A1 (general transcription factor IIA subunit 1)
- HGH1 (HGH1 cochaperone)
- HIPK2 (homeodomain interacting protein kinase 2)
- HNRNPR (heterogeneous nuclear ribonucleoprotein R)
- HOXB8 (homeobox B8)
- ISG20 (interferon stimulated exonuclease gene 20)
- ISOC2 (isochorismatase domain containing 2)
- KRT222 (keratin 222)
- LARGE2 (LARGE xylosyl- and glucuronyltransferase 2)
- LETMD1 (LETM1 domain containing 1)
- LGALSL (galectin like)
- LIPH (lipase H)
- LMF2 (lipase maturation factor 2)
- LRRC46 (leucine rich repeat containing 46)
- LRRC8B (leucine rich repeat containing 8 VRAC subunit B)
- MADD (MAP kinase activating death domain)
- MAP3K20 (mitogen-activated protein kinase kinase kinase 20)
- MAST3 (microtubule associated serine/threonine kinase 3)
- MED10 (mediator complex subunit 10)
- MKRN1 (makorin ring finger protein 1)
- MROH6 (maestro heat like repeat family member 6)
- MT1F (metallothionein 1F)
- MTRF1L (mitochondrial translation release factor 1 like)
- MTUS2 (microtubule associated scaffold protein 2)
- MYH15 (myosin heavy chain 15)
- MYPOP (Myb related transcription factor, partner of profilin)
- NAIF1 (nuclear apoptosis inducing factor 1)
- NBR1 (NBR1 autophagy cargo receptor)
- NDUFB3 (NADH:ubiquinone oxidoreductase subunit B3)
- NGLY1 (N-glycanase 1)
- NOAZFP (nucleolar atypical zinc finger)
- NR1H2 (nuclear receptor subfamily 1 group H member 2)
- OSBPL1A (oxysterol binding protein like 1A)
- PARP16 (poly(ADP-ribose) polymerase family member 16)
- PCLO (piccolo presynaptic cytomatrix protein)
- PDIA4 (protein disulfide isomerase family A member 4)
- PIP4P1 (phosphatidylinositol-4,5-bisphosphate 4-phosphatase 1)
- PLEKHF1 (pleckstrin homology and FYVE domain containing 1)
- PLEKHG6 (pleckstrin homology and RhoGEF domain containing G6)
- POLR3F (RNA polymerase III subunit F)
- PPP2R2B (protein phosphatase 2 regulatory subunit Bbeta)
- PPP2R3A (protein phosphatase 2 regulatory subunit B''alpha)
- PPP4R4 (protein phosphatase 4 regulatory subunit 4)
- PRAME (PRAME nuclear receptor transcriptional regulator)
- PTTG1IP (PTTG1 interacting protein)
- RAB11FIP4 (RAB11 family interacting protein 4)
- RAB12 (RAB12, member RAS oncogene family)
- RBL2 (RB transcriptional corepressor like 2)
- RGS19 (regulator of G protein signaling 19)
- RNF111 (ring finger protein 111)
- RNF26 (ring finger protein 26)
- RUFY3 (RUN and FYVE domain containing 3)
- SAYSD1 (SAYSVFN motif domain containing 1)
- SCAP (SREBF chaperone)
- SEMA3B (semaphorin 3B)
- SERGEF (secretion regulating guanine nucleotide exchange factor)
- SERPINB8 (serpin family B member 8)
- SGCB (sarcoglycan beta)
- SGTB (small glutamine rich tetratricopeptide repeat co-chaperone beta)
- SH3BP5L (SH3 binding domain protein 5 like)
- SH3YL1 (SH3 and SYLF domain containing 1)
- SIRPA (signal regulatory protein alpha)
- SLC25A14 (solute carrier family 25 member 14)
- SLC25A40 (solute carrier family 25 member 40)
- SLC30A7 (solute carrier family 30 member 7)
- SLC35F6 (solute carrier family 35 member F6)
- SLC44A2 (solute carrier family 44 member 2 (CTL2 blood group))
- STEAP2 (STEAP2 metalloreductase)
- SYTL2 (synaptotagmin like 2)
- TFPI (tissue factor pathway inhibitor)
- TIMP2 (TIMP metallopeptidase inhibitor 2)
- TMCO1 (transmembrane and coiled-coil domains 1)
- TMEM101 (transmembrane protein 101)
- TMEM106B (transmembrane protein 106B)
- TMEM205 (transmembrane protein 205)
- TNFRSF12A (TNF receptor superfamily member 12A)
- TNFRSF6B (TNF receptor superfamily member 6b)
- TPCN1 (two pore segment channel 1)
- TRAM2 (translocation associated membrane protein 2)
- TROAP (trophinin associated protein)
- TSPAN3 (tetraspanin 3)
- TSPAN33 (tetraspanin 33)
- TSPYL2 (TSPY like 2)
- TTLL7 (tubulin tyrosine ligase like 7)
- UBQLN1 (ubiquilin 1)
- UNC13D (unc-13 homolog D)
- UNC93B1 (unc-93B1 regulator of TLR signaling)
- UQCRH (ubiquinol-cytochrome c reductase hinge protein)
- UQCRQ (ubiquinol-cytochrome c reductase complex III subunit VII)
- UTP14C (UTP14C small subunit processome component)
- UVSSA (UV stimulated scaffold protein A)
- VGF (VGF nerve growth factor inducible)
- VWA5A (von Willebrand factor A domain containing 5A)
- WDFY3 (WD repeat and FYVE domain containing 3)
- WDR48 (WD repeat domain 48)
- XIRP1 (xin actin binding repeat containing 1)
- XPR1 (xenotropic and polytropic retrovirus receptor 1)
- ZBED2 (zinc finger BED-type containing 2)
- ZBTB17 (zinc finger and BTB domain containing 17)
- ZBTB4 (zinc finger and BTB domain containing 4)
- ZBTB44 (zinc finger and BTB domain containing 44)
- ZDHHC12 (zDHHC palmitoyltransferase 12)
- ZMAT3 (zinc finger matrin-type 3)
- ZNF2 (zinc finger protein 2)
- ZNF302 (zinc finger protein 302)
- ZNF417 (zinc finger protein 417)
- ZNF646 (zinc finger protein 646)
- ZNF746 (zinc finger protein 746)
- ZNF92 (zinc finger protein 92)
